Set: TARDBP
Species: Homo sapiens
Database: Harmonizome dataset CM4AI KOLF21J CRISPRi Gene Perturbation Atlas
Description: TAR DNA binding protein. HIV-1, the causative agent of acquired immunodeficiency syndrome (AIDS), contains an RNA genome that produces a chromosomally integrated DNA during the replicative cycle. Activation of HIV-1 gene expression by the transactivator Tat is dependent on an RNA regulatory element (TAR) located downstream of the transcription initiation site. The protein encoded by this gene is a transcriptional repressor that binds to chromosomally integrated TAR DNA and represses HIV-1 transcription. In addition, this protein regulates alternate splicing of the CFTR gene. A similar pseudogene is present on chromosome 20. [provided by RefSeq, Jul 2008] (NCBI Entrez Gene Database, 23435)
Set type: gene perturbation
Association: gene-gene perturbation associations by differential expression of gene A following perturbation of gene B
Measurement: gene expression by RNA-seq

Increased expression (307):
SLC6A4, GJB1, TKTL1, FFAR4, UCP1, DSG3, PTH2, OLIG1, ASB17, NEU4, GYPB, PECAM1, REN, GJB5, TMEM191B, GSTM5, SLC6A2, SERPINA11, CABP4, CYP2E1, NANOS3, NDST4, PCDHB1, TNNI2, ZNF467,
PNMA5, GRXCR2, RIMBP2, RGL4, TPSD1, IL2RA, PRDM16, MRC1, GALR3, FAM181B, MAS1, THEMIS, KCNU1, LVRN, EMCN, ZNF565, SCIN, TREML2, HEPHL1, LGR6, B3GALT1, ZNF556, C1orf141, TDRD6, TDRD9,
KCNE4, RLN3, CLEC5A, MAGED4, CCDC38, COPZ2, S100A1, TPH1, DNAJC5B, ACKR5, GOLGA6L10, DUSP8, STMN4, PKD2L1, IQCF3, PROZ, BDKRB1, MIOX, KHDC1L, ABCA9, CNGA3, LRRN4CL, LDB3, GPX5, ROPN1B,
C4orf54, CIMAP1B, SPAAR, SERTM2, HOATZ, CFAP276, H2AC1, JAML, HJV, CCDC9B, H2BC1, ZAR1, LTB, ZNF683, SAXO3, DSG1, VSX2, TNFRSF19, TUBA3E, PTPRH, GGT5, KLHL33, COX7A1, GPR4, COL4A5,
ZNF285, OLAH, NPIPB9, OR2A12, GPR87, FRK, PLEK2, PABPC1L2B, PGA4, CLDN22, S100P, CCR8, PIWIL1, TBX6, GDF10, NHLRC4, ABCC9, PRSS55, EDN2, LCT, GTF2A1L, ZNF541, CST1, MYLK2, RGS8,
KLHL6, IGFBP1, MSMP, INSL6, PCDH20, ARHGAP40, TSPAN32, DUSP26, GAL3ST2, CCL25, PCDHAC2, FAIM2, C11orf96, PNLIP, KAZALD1, CHIT1, SLC22A24, ADARB2, SIAH3, C8orf89, C8G, EGR3, UTS2R, KISS1, TEX19,
IFNL4, SYNGR4, FAM177B, NPFFR1, ANKRD55, TREH, CTXN2, TBXA2R, PCDHGA7, PTPN22, CLEC18B, ITGAD, OR52N2, GOLGA8R, MSANTD1, DNAJB7, CLCA2, RPL12, OR10G3, IRGM, C4BPA, LRRC38, NPAS4, NRGN, PSORS1C1,
RDH16, PSD2, PLGLB2, ART4, APOA1, MEPE, IFNK, CHIA, DKK1, BCL2A1, RPL32, RBFOX1, FAM43B, POMC, NR1I2, LONRF1, RPS12, KCNQ3, AARS2, FSD1L, KATNBL1, ATF2, PCDH11X, LRRN2, PDS5B,
FAT3, PLA2G6, SNX25, FGD1, FOXO1, CACNA2D2, GDF11, NFE2L3, RPS9, STXBP5, KIF3C, RPL13A, LAMP1, BDP1, MAN1A1, MTHFR, ZNF860, ZNF20, PEX5L, BPTF, CCDC28B, IARS1, SYN3, CDK19, RSL24D1,
ANKRD36, NOTCH1, WDR27, SYCP3, IGFBP7, CATSPER4, LOC122455342, TFPI, ALB, PPME1, SYNE2, NUP93, CAPN9, CA7, LRRC37B, BRF2, GABRG1, AK7, DUSP11, MAD1L1, PIEZO2, PRKCSH, SPATA7, SEC22A, FANCC,
EEF1A1, PSEN1, SBF2, ZNF561, GMDS, EPB41L2, SLC9A9, GMPPA, EEF2, ELAPOR1, HAPSTR1, IGF2BP3, FBXO34, AIFM2, LRTM1, CNOT10, APOE, TCF7L2, SLC44A1, GPATCH2, RABGEF1, ZNF14, PCCA, BOK, STS,
RASSF3, NPC2, KIF5A, TMPRSS2, ARF5, PRMT3, TMEM132B, PIP4K2C, DNAAF11, MAP2, FANCF, MED1, GAK, AUTS2, MBNL1, SYT14, SLC25A6, CIRSR, ABCG2, MOV10, CD24, ZNF141, TRIM68, RPL3, SMN1,
ASAP2, GLIS3, CSF2RA, GSTCD, HPDL, REEP4, HIC2

Decreased expression (198):
RGPD4, DUS3L, DNAJB6, RASEF, FER1L6, MAP1LC3C, HSPB6, ALOX15B, CD177, SULT2B1, CMTM5, NBPF8, CPZ, PRR4, ALPK1, ATP2B3, ARMC12, ASB12, LANCL3, TAL2, OXT, MYL7, GAD2, NME8, SPAG8,
NR4A2, VSTM2A, ACRBP, C8orf48, RBP2, HORMAD2, AADACL3, CD34, LPO, ANPEP, S100A10, CCDC102B, EVPLL, DRD3, GPR146, GABRR2, ABCC11, BCL3, TAMALIN, PSPN, CALR3, CTSO, ASIC4, CCDC178, ADAMTSL4-AS2,
NIBAN3, LYPD1, SPARCL1, TUFT1, PPP1R14B, AIG1, UBTD1, SATL1, MAOA, IGSF1, ARSL, CHID1, APP-DT, BABAM1, HNRNPF, RANBP1, ADGRL4, MTCL3, PTGR3, RCAN3, ATOX1, TUBG1, METTL17, PSMA3, F3,
ZNF431, PSENEN, PPP1R3E, SLC25A38, SYNPO2, IGFBP5, EI24, EIF5AL1, PSMF1, ARHGEF38, IGSF10, PCDHAC1, H4C2, ATP2A1, DYNLT1, ADAMTS19, REC114, EXOC3L2, CACNB1, FABP6, ANP32A, TGIF2, PGAM1, OSGEP, COX5B,
PML, CASK, RNPS1, PRDX1, PDCL3, ALG11, CNTN2, TOM1, ERICH5, TIMM23, NFE2L1, RER1, SSBP1, SELENOK, CSRP2, DNAH3, MAF1, SFN, PYROXD2, NR2F6, TARDBP, NIN, CDK18, RBPMS2, TEX2,
ITPKC, ECI2, RNASEH2A, TXNRD3, OAZ1, VRK3, TMSB10, SLITRK3, GLUL, ZNF18, MCM3AP, MINDY2, ATP5F1B, NCAPG2, TUB, CALCR, DCUN1D5, WBP11, TFRC, LINC02762, PSMD12, ZNF214, DEF8, PGAP3, ZFYVE21,
PELO, IPO8, RHOQ, RPL26L1, NOMO2, ZFPM1, M6PR, STRN4, COX17, SRRM4, PRMT2IP, SPDYE18, SNAP25, SF3B5, ADAMTS20, RWDD1, PPP1R13L, RALBP1, DYNC1I2, TECR, ANP32B, MRPS22, H2AZ1, PAQR8, PHLDA1,
ZNF264, SUV39H2, CFAP73, SLC2A4, CINP, ZSWIM1, LRRCC1, SPATS2L, ANGEL1, BLOC1S3, GTF2F1, YWHAG, HEXB, TTYH2, UQCRQ, VANGL1, XNDC1N, DPYSL2, ANXA2, PPP1R10, PTGES3, POP4, CKS2
